# BRD-K08478539_RLM-2-12_HA1E_24.0_h_10.0_um

Organism: Homo sapiens
Source: Harmonizome dataset LINCS L1000 CMAP Signatures of Differentially Expressed Genes for Small Molecules
Set type: small molecule perturbation
Association: gene-small molecule associations by differential expression of gene following small molecule perturbation
Measurement: gene expression by L1000 assay

Increased expression (27):
PLN EGF 1060P11.3 FILIP1L EDN1 THBS1 MT1X SFRP1 MYH11 PIK3C2B PDK4 PDLIM3 SLC1A4 ACTG2 GBP1 MEIS2 ANXA6 TGFB1I1 GREB1 CNN1 ACTC1 MBNL1 ARID5B SLC25A4 NEDD9
TPM2 EIF5A

Decreased expression (7):
CHI3L1, DNAJB6, FABP5, FRZB, IGL, SELENOP, TMT1A
